Silenced gene: TNNC1
Species: Homo sapiens
Database: CM4AI KOLF21J CRISPRi Gene Perturbation Atlas, Harmonizome

Up-regulated genes (250):
FBXO40, LTB, PALM3, AJM1, SLC6A4, DKK4, SLC34A1, COXFA4, TFAP2E, AKR1B15, TRIAP1, SPINT4, NEK5, ISL2, CCDC3, C2orf69, ZMAT1, DNTT, ASB9, PTGER2, TTC36, LYG1, RNASE9, DDX53, FAM161B,
TYW1B, ALX4, ISLR2, TRIM74, RGPD6, VTCN1, RPL7, ACOT4, LCMT2, STMND1, FCGR2A, TMEM163, CLEC4C, OR8H1, PNMA6F, RTRAF, B3GNT8, SLC35B3, ZSCAN26, FKBP1C, POTEA, GPR20, RUMY3, RGSL1, SMARCA1,
LIN52, ARHGEF11, LRRN4, FAM47E, C9orf50, TMEM192, TUBB1, MITF, ROBO4, LOC124906010, EPHB3, CRYGB, PSMB5, CENPW, ADCYAP1, CD3D, CD8B, RTL5, CEP295NL, GPR78, GLRA3, EMILIN1, CYP2D6, ALOX5AP, MYH7B,
LY6K, GSTA1, OXGR1, SMLR1, PARK7, THEM5, RTN4RL1, M6PR, ST18, IRF9, UBE2D1, RLN1, CARD9, SLC23A3, CDRT15, MYO7B, RIPPLY2, TAS2R13, CASP6, ZMYND10, GNGT2, CEACAM8, KLK12, TOMM70, SLX1A,
TRIM55, KCNE4, KIF3A, RASD1, PRDX3, FAM107A, DUSP10, RBM47, SIX2, FAM167A, VXN, LHFPL7, LYPD5, PRR29, ISM2, PCDHA2, GPR149, DAOA, SF3B1, FBXL8, P2RX1, ENG, SMOC1, BBS5, DLL4,
ABLIM3, MYO15B, PPDPFL, SPATA31H1, SPDYC, DCAF11, ORAI3, F2RL2, HLA-G, CDH26, IAH1, TPRX1, WWC3, TLR8, TAOK2, CFAP184, ZBP1, TACSTD2, TMEM255A, ATOH1, MMP20, OR7C1, SLC38A8, EMCN, FAM153A,
OR56B2, C2CD4C, CFH, PRSS36, CCDC83, ACKR2, PAFAH1B2, FER1L6, ENKD1, CABP4, UBQLNL, BPNT2, IZUMO3, ALDH3B1, CEP63, INHBB, H2AZ1, GJB4, ASB16, PECAM1, SCRT2, ZNF70, SEPTIN12, GPR157, SPOCK2,
KHDC3L, PDYN, IL17D, AANAT, RAB34, FAM177B, TFF3, ZAP70, ATP6V1G1, GALNTL5, BSCL2, TTLL8, CLEC20A, C11orf58, AKIP1, TEKT1, PTGFR, CD80, SERPINA10, PRR4, HES2, LOC124900192, CYS1, TRIM75, RTP1,
CCNA1, HSPE1, KLHL33, OR10H5, SLC13A1, ITGBL1, GPR26, KLRF1, DYRK3, PLCB2, ERV3-1, OR7D2, FUT6, IRF5, SCGB3A1, FMO1, JUP, SLC5A1, LRRTM1, ZC3H7B, CEND1, SCRT1, POLE, CD28, NCAN,
CHRNB3, EVPL, SPAG8, HCRTR2, FAM43B, PCDHGB3, CT55, PAG1, CHRNG, TMEM217, NTN5, NACA2, RASSF10, CSNK2A2IP, TEX48, PNMA8C, DPP8, IGFBP7, C11orf87, TCEA3, ACKR4, NRN1, OLIG3, C1orf87, DIPK2B
